Organism: Homo sapiens
Source: Harmonizome dataset LINCS L1000 CMAP CRISPR Knockout Consensus Signatures
Set type: gene perturbation
Association: gene-gene associations by differential expression of gene A following perturbation of gene B
Measurement: gene expression by L1000 assay

Increased expression (248):
MAP7, CHP1, TMEM158, SSBP2, STK26, KDM5D, AZGP1, ATF3, YBX3, MLPH, EIF1AY, LYN, RND3, APOD, KRT7, ASNS, CD9, GALNT7, NAMPT, MYO6, CNPY3, CXCL11, TPD52L1, HSPB8, NVL,
PLPP2, GADD45A, TPSAB1, ISG20, IFI6, PHLDA2, NEAT1, HSPA1A, FXYD3, GCH1, KRT19, BTG1, SLC38A1, VLDLR, RALA, AIM2, JMJD6, H2BC12, NUPR1, CXCL10, FTH1, TTN, HDAC9, SPRY2, DUSP5,
SAT1, PON3, LSR, MAGEA3, ACTC1, CMAHP, DNAJA3, POU2AF1, ATG101, ERBB3, HSD17B2, CALML5, CCL5, CD55, TFF3, VEGFA, DDX3Y, TYMP, DDIT3, ADAMDEC1, SLC1A1, SCGB2A1, SLC26A2, PIK3CA, MX1,
FEM1C, KANK1, SERPINB2, RHOC, PLA2G4C, HS2ST1, PKP2, NIBAN1, HPGD, SSX1, C3orf52, TNFRSF17, CDC42EP3, YARS1, ACTA1, DES, GPNMB, PRSS8, SPRED2, PLK2, OGFRL1, DUSP10, LCK, BASP1, KYNU,
CXCL9, ZNF518A, GTPBP2, CLGN, TNFRSF12A, PERP, SLC19A2, IER5, AGR2, TLK2, PPP1R15A, FADS3, DNM1L, GCNT3, MSL2, CYB5A, HSPB1, KIF5B, NAV3, SCUBE2, LMNA, EPHB6, MARCKSL1, KRT8, PILRB,
TUFT1, REXO2, CHAC1, SCGB2A2, LRRC1, MB, CXCL13, SCGB1D2, BCAT2, HOMER3, OPTN, PXN, IRF7, LTF, CCN3, AKAP8L, MAPK8IP3, SCPEP1, PMP22, MICAL2, RBCK1, PTK2B, RGS13, OSR2, ME1,
DCLK1, TIPARP, MZB1, TSC22D1, CKM, MSMB, TARS1, MRPS30, NEU1, S100A4, IFRD1, AP1M2, POLR3G, DNAJB2, TSPAN8, GAL, CR2, HMOX1, PYGL, MED21, DCT, CDC34, YME1L1, MSRB2, CST1,
CRYAB, PRSS23, LBH, ATP6V1D, ARPP19, KRAS, TSPAN13, TULP4, WEE1, EGR1, CHST2, SVIL, P2RX4, ADRB2, TNFSF9, SWAP70, IPO13, EPCAM, MAGEA12, TRAF3IP2, CHI3L2, HIRA, LTBP4, MYC, PFKM,
S100P, PARP8, SINHCAF, ELOVL4, PRG2, USP9Y, SLC12A8, MAGEA4, GEM, MRPS10, MCOLN1, HDC, TIMM9, SH3BGRL, AHNAK, ETNK1, POSTN, MEST, PBXIP1, LEF1, KLK11, RGS16, IKBKE, TOX3, STAP2,
COL16A1, ZMYM5, TFF1, BCL2A1, SQSTM1, TENT5A, SKIC2, CTH, ZMAT3, STX4, HTATIP2, PIEZO1, CYB5R1, DMPK, SLC7A5, SOCS1, ZNF394, GLRX, DDX60, SPIB, TRIO, PLAAT3, ZNF91

Decreased expression (250):
GNAS, SMC1A, AQP1, DEFB1, S100A2, AREG, RNF167, ADIRF, SRGN, SELENOP, ANPEP, SIRT3, PRDX2, CPE, ACAT2, MECOM, ADD3, IDH2, SPARC, STOM, FGFR3, LMO2, TGFBR2, SORL1, IFITM2,
UBE2E3, MSX1, CD93, COQ8A, TMT1A, IL1R1, CFI, OLFM1, CDH2, IGFBP5, NHS, CD200, GATM, FTO, LAPTM5, CLDN10, ST6GAL1, TUBB2A, DKK1, BGN, CA2, LRRC17, DACH1, NFIB, DCXR,
ID4, PI3, CXCL14, CX3CL1, SPRR3, LOXL2, MMD, FKBP5, ASRGL1, ASAP1, THY1, PLAGL1, F13A1, IFITM3, ACTA2, TMEM204, SELL, RGS5, OXA1L, EPRS1, RPA3, IFITM1, SLC37A4, ZNF395, SARAF,
ZNF423, RNASET2, A2M, CSE1L, GPM6B, ADGRL4, XPO7, ENPP2, SCD, B3GNT1, PKIA, SERPINA1, AHCY, IMPDH2, PLLP, TMEM176A, UQCRC1, IGFBP2, ID1, PLAU, TMEM176B, CXCL12, KLF7, HYAL1, LSM5,
SLC2A10, SMARCA1, PDE4B, CCNE2, ABHD10, SFN, ERGIC3, PXMP2, CEBPA, OLFM4, LANCL1, CD209, MAL, S1PR1, ZBTB18, LOX, SPARCL1, H1-0, DAB2, POLR2D, MTHFD1, FABP1, FHL1, SRC, LDLRAD4,
COL6A1, KCNJ16, EFHD1, ID3, VWF, CHST15, CD99, CD53, ITGA6, CPVL, RBBP8, ALDH4A1, DHRS3, CH25H, GAA, CCNA2, CSGALNACT1, MKI67, FOXC1, FOXG1, GLB1, HBB, SMC2, CCNF, TADA2A,
SHCBP1, TNS1, FKBP1B, TFDP1, DPYD, FAM149A, CPT1A, DAZAP2, SC5D, ID2, CASP2, SLC2A5, ADCY3, GRB7, ARL6IP1, NELL1, COQ2, PCCA, STAT3, NMU, PRPF8, FBXO5, YWHAE, HMGB1, ZDHHC6,
HACD3, SLA, KRT5, SLC22A4, ENG, PBK, MMP12, PCOLCE, HLTF, RRM1, GRHPR, CPNE1, RGCC, DCK, FAM171A1, GAP43, COX4I1, TRAM1, KRT14, MET, LDB2, MAT2B, SMAD6, XRCC5, RDX,
IL6ST, COX7B, NPTX2, CHN1, EPB41L1, NPRL2, GALNT6, REG3A, GPSM2, RCN2, BACE1, SORD, ATAD2, BID, JCAD, ALDH1A2, NPAT, TXNIP, GGH, EPAS1, CIAPIN1, NCAPD3, SDC1, H1-10, ASF1B,
DNASE1L3, PAH, PRDX3, CSF1R, GIMAP4, DOK5, JADE3, BBOX1, NCAPH, FGFR2, EMCN, EFEMP1, TAF9B, TYROBP, CDC20, ARSL, NUDT4, AKAP11, ELOVL2, PDE8A, RNASEH2A, ESD, NUDT21, SPP1, ALDH5A1

Set: KCNMB3
potassium channel subfamily M regulatory beta subunit 3. MaxiK channels are large conductance, voltage and calcium-sensitive potassium channels which are fundamental to the control of smooth muscle tone and neuronal excitability. MaxiK channels can be formed by 2 subunits: the pore-forming alpha subunit and the modulatory beta subunit. The protein encoded by this gene is an auxiliary beta subunit which may partially inactivate or slightly decrease the activation time of MaxiK alpha subunit currents. Alternative splicing results in multiple transcript variants. A related pseudogene has been identified on chromosome 22. [provided by RefSeq, Jul 2009] (NCBI Entrez Gene Database, 27094)
Link: https://ncbi.nlm.nih.gov/gene/27094
